Organism: Mus musculus
Source: KEA3, kinase perturbations GEO library
Content: genes that change after a single kinase is perturbed (GEO study)

Genes (439):
Ccdc42, Vmn1r36, Nodal, Daw1, Zfp874a, Or5ak25, Crisp2, Fbn2, 1700018F24Rik, Knstrn, Upk1b, Clca2, Zfp11, Or2n1c, Spag17, Skint3, Pbk, Eogt, LOC630567, Vmn1r11, Samt4, Efcab10, Bcl6b, Il12rb2, Oacyl,
Nhlh2, Pign, Or8b9, Sox3, Or8g34, Or5b124, Ankrd16, Olfm2, Slc36a2, Wnt5b, Snph, Resp18, Klk1, Syt9, Lypd8, Klhl4, Prl3d2, Ms4a2, Il1rapl2, Slco4c1, OTTMUSG00000010433, AF366264, Vmn2r81, Sult1e1, Ceacam9,
Sema3e, Or5al6, Serpinb9d, Serpinb7, Krtap4-7, T2, Or1e33, Or5b94, Calcb, Prnd, Dnm3, Colec10, Il17a, Ms4a4c, Dlc1, Ssty1, Vmn1r80, Or5p80, Or4k6, Btc, Nlrp4b, Or8k22, Lrrtm1, Nufip1, Cthrc1,
Or7g18, Galnt4, 4930522H14Rik, Stac, Vmn1r19, Uchl3, Ccr2, St3gal5, Or12j3, Chd3, Svs6, Moxd1, Gpr34, Cr2, Rfx6, Cdx4, Tmem229a, LOC634541, Acss3, BC016579, Prkg2, Or4k77, Or6b3, Dnaaf6rt, Or4c113,
Hus1b, Tex24, Tmed11, Zp3r, Notch2, Or5ap2, Cylc1, Cwc27, Or51b6b, Or5h18, Asz1, Or5k14, B3galnt1, Gpr4, Slc9b2, Gli1, Oxct1, Dcaf8l, Or4c110, Vmn1r226, Krtap4-2, F2rl1, 4930579C12Rik, Mmp1b, Cts3,
Ankrd12, Or5w15, Phf8l, Spp1, Zfp711, Spatc1, Cep55, Stpg2, Iqcf3, Serpinb1c, Lrriq3, Xkr5, Rgs16, Igkv3-7, Tex15, Lce3c, Lgals4, 4932414N04Rik, Slc2a12, Mageb16, 4930480E11Rik, Dzank1, Sln, Pck2, Egflam,
Tmem275, Kcna3, Plch1, Vmn1r185, Gm5885, Igkv8-24, Vmn1r192, Or13p10, Cd1d2, Smg9, Or2aj5, Satl1, Frmpd1, Nceh1, Dera, Clec4a2, Gabra1, Or2y13, Ttc12, Gmip, Or5p57, Galr1, Ctsc, Serpina3n, Or5k3,
Or4a15, Ssxb13, Gtf2a1l, Dcstamp, Edil3, Lrriq4, Fbln5, Pdx1, Tecrl, Slc5a4a, Smpx, EG328354, Plxna3, Lcn2, Gpa33, Psg17, Slc13a4, Or7g34, Cadm2, Art2a, Rimklb, Tex29, Teddm1a, Vmn2r10, Cd8a,
Or5k17, Emb, Rgs18, Ip6k3, Vmn2r26, Adgrg7, Emx2, Or5an6, Ormdl2, Or4a68, Or5w22, Sprr3, Fam24a, Skint10, Efcab3, Zbtb37, Or7g27, Clcn5, Slc25a41, Vmn1r212, Or5an1, Serpina3b, Cfd, Kras, 4930563E22Rik,
Thbs4, Ighd, Cyp4a10, Cd59a, Crb1, Lzts2, Ripk3, Potefam1, Kirrel3, Cenpn, Tas2r102, Lrrd1, Dhrs2, Ppfia4, Msh4, Mnx1, Ccl6, Prrg4, Tcte2, Fbp2, Ctse, Or4c12, Nkpd1, Klk12, Or7e174,
Speer4b, Or8b1d, Wee1, Or2y15, Nhlh1, Ifitm7, Pcp4, Mgat4c, Slfn3, Ovol2, Spdye4a, Vmn1r22, Septin12, Orc2, Gzmc, Mstn, Igkv12-40, Cd36, Or4g17, Prkab2, Xcr1, Nlrp2, Slc7a13, Sertad4, Tgm6,
Cdh9, Vmn1r33, Gfra2, Krtap3-2, Or4d5, Henmt1, Slco1c1, Or8h9, Spaca7b, Pdyn, Btf3l4, Or1ad8, 1700095J03Rik, Bmp10, Or1e29, Tlx1, Vmn1r222, D830030K20Rik, Prl6a1, Fcrl5, Syce3, Prss59, 4930458A03Rik, Hsf3, Xbp1,
Slfn10, Ccr1, Defa5, Vegfd, Mrgpra6, Adgrv1, E130119H09Rik, Vmn1r10, OTTMUSG00000016703, Cpne2, Six4, Cimip2c, Metrnl, 4930519F24Rik, Ehhadh, Acot2, A830018L16Rik, G0s2, Or12e1, Mcm9, Zfp595, Kcnh8, Cyp4a14, Hoxd1,
Kctd8, Prl8a2, Or10v1, Vmn1r218, Or8b1, Nwd2, Tusc3, Hoxb6, Nap1l2, Prl7a2, Gabra4, Odad2, Tmem212, Plxdc2, Abcg3, Nkain2, 1700010D01Rik, Igkv4-75, H2-Ea, Ahcyl2, Vmn1r16, Gm5089, Hrh4, Iglv3, Or5w17,
Or55b4, Nrep, Oog3, Slc9c1, Lrrc52, Zfp182, Cep76, LOC625650, Ulbp1, Dkk2, Ppp1r7, Tnn, Or10a2, Tnfsf15, Zfp677, Zfp40, V1RA1, Esx1, Nkain1, Slc35f2, 5430427G11Rik, BC030476, Lyrm4, Tmem202, Or4a81,
Muc19, Dram1, Cacng1, Mt2, Ripk4, Oprk1, Or8k36, Vwf, Gadd45b, Cpxm2, Frmpd3, Gdpd3, Or8g19, Defb36, Foxd4, Fuca2, Foxg1, Calcr, Akr1c21, Cmtm2b, Ina, Sp8, Megf10, Ces1h, Fkbp5,
Dusp21, Tbc1d24, Sim1, Spock3, Hoxc5, Or8g23, Spic, Or4k42, D1Pas1, Hcn1, Ermn, Txndc16, Efhb, Or8a1, OLFR301, Adam2, Csf1, Or4a74, Spib, Nsun6, Phlpp2, Chia1, Pira1, Terb1, Cryge,
Zfp712, Slc6a5, Tmem59l, Tex26, Vnn1, Mt1, Fscn3, Nt5el, Dbp, Or5p68, Lrrc38, Ptgs2, Or51ab3, 1700020A23Rik, Xpnpep2

Set: MET KNOCKOUT MOUSE GSE8747 SAMPLE 2008
